CPC014 A549 6H-s1053-10.0
Homo sapiens, Enrichr library LINCS L1000 Chem Pert

Set type: genes differentially expressed after treatment with a drug or compound
Resource: https://clue.io/

Up-regulated or higher (83):
LOC100505650, GJB3, APMAP, NPRL2, KCNK5, NAV2, ADAM17, CCZ1, ASCC3, ZNF783, RASGRF1, C11orf71, IFT81, ARHGAP35, CCT8L2, MLNR, ARHGAP22, IGFALS, BAX, RNF167, ATXN2L, HNRNPA3, ARHGAP33, ACOX1, TGM2,
TM4SF1, HEMK1, KBTBD11, DCAF11, NRIP3, NPR2, SPAG7, ITSN1, CASKIN2, GAPDH, EI24, ANGEL2, ANXA2P2, ASF1A, WFDC8, NPM1, KIAA0319L, APOE, PRCP, CCDC91, ZNHIT2, PCK2, CCKBR, TMEM97, CARMIL1,
APLNR, TCP11L1, ARHGAP19, PARD3, HLA-DRA, ATP6V0E1, GRM5, NRXN2, CREB1, FBXL12, EN1, ZNHIT6, HS2ST1, PHC1, ZKSCAN5, PSG3, CD93, DLGAP2, ALPK1, ZNHIT3, ZNF79, CCKAR, SIGLEC8, ZNF91, CRBN,
ICAM3, ITGB5, ZNF787, LDB1, TMEM230, KERA, ECPAS, ATP6V0A1

Down-regulated or lower (27):
CHI3L1, ALX3, SGF29, STAT5B, NALF2, CFAP68, NUSAP1, GNPDA1, CUL4B, MELK, PGRMC1, CPS1-IT1, EED, ERBB3, DMTF1, AAGAB, URI1, XBP1, GPAA1, HS3ST1, PHKB, SYK, ADCY2, HEATR1, PRR15L,
CXCL9, SH3BP5
